Organism: Homo sapiens
Source: Enrichr library L1000 Kinase and GPCR Perturbations
Set type: genes differentially expressed after knockdown, knockout, mutation or overexpression of the named gene
Resource: https://clue.io/

Up-regulated or higher (300):
AARS1, ABCB8, ABCC9, ABHD3, ABI1, ABL2, ABR, ADAM17, ADRA1B, ALG13, ALMS1, ALOX12, ALPI, ANKRD12, AP2A2, APAF1, APOL2, APOOL, ARAP1, ARB2A, ARHGEF1, ARHGEF17, ARNT, ASB1, ASCC1,
ASPH, ATG13, ATP2A2, ATP4A, ATP4B, B3GAT3, B4GALNT1, B4GALT7, BAHCC1, BCAP31, BET1L, BORCS8, BTG4, BZW2, C1QL1, CA10, CADM4, CARF, CC2D1A, CCDC102B, CCL20, CCL24, CCNO, CCT8L2, CD151,
CD81, CDC14A, CEND1, CHMP6, CLCN4, CLN8, CNOT9, CNTN6, COA7, COQ8A, CPQ, CREB5, CRYBB2P1, CSPP1, CSTPP1, CYRIB, DCAF13, DCAF17, DCUN1D2, DDX28, DGKE, DHX34, DHX35, DHX38, DPY19L1,
DYNC2I1, EGFL6, EIF3J, EIF4E2, ELAC1, EOGT, EPN2, ERCC2, ERV3-2, EWSR1, FASN, FCF1, FGF8, FIP1L1, FN3KRP, FRS3, FUT7, FXR2, GABARAPL3, GALR2, GM2A, GMDS, GNL3LP1, GOLGA2P5, GOSR1,
GOT1, GPR162, GPR45, GPR75, GRIK1, GRM5, GRM7, GSDMD, H2BC3, H3-4, HACL2, HCG4, HEXA, HGC6.3, HLA-C, HLA-DRB4, HOXA4, HSD17B2, HSD3B1, ICAM1, ICE2, IL17A, IL23A, IL3, IL6R,
IMP4, IPO8, IPO9, IQCB1, IQCK, KCNA4, KCNJ13, KCTD2, KDSR, KIF25, KLF17P1, KLF9, KLRA1P, KMT2D, KRAS, KRI1, KRT3, KRT34, LCT, LDLR, LINS1, LOC202181, LOC220594, LOC257152, LOC339290,
LOC79999, LOXL2, LPAR2, LPIN2, LRCH3, MACF1, MAGEL2, MAP1A, MCM3AP, MDM2, METTL2B, MFGE8, MGAT1, MINDY2, MLLT10, MMP24, MMRN1, MNS1, MOS, MRPS18B, MRPS18C, MRS2, MRTFA, MSANTD2, MTCH1,
MTRF1L, MYCT1, MYEF2, MYLK, MYO7A, NAALAD2, NBL1, NDRG4, NEU2, NFKBIB, NPTN, NPY2R, NUDC, NUDT13, NUDT3, OMG, OPRM1, OR10H1, ORAI2, OSBPL7, OTUD4, P2RY10, PCDH17, PCMTD2, PCSK5,
PCYT2, PFKP, PIGL, PIK3R3, PKD2L2, PLA2G10, PLEKHA1, PMS1, POLG, PPEF1, PRKCA, PRKY, PSMC5, PTPN14, PTPRC, PTPRD, RAB2A, RABGAP1L, RAD52, RAP2A, RBCK1, RECQL5, RHOT2, RNASE2, RPA4,
RPL35A, RPS17, RRN3P1, RUNX1, SAA3P, SAFB2, SCARB1, SEMA3D, SENP7, SERPINA10, SF3A2, SFI1, SIRT3, SIRT5, SLC12A6, SLC12A7, SLC12A9, SLC17A5, SLC17A6, SLC17A9, SLC18A3, SLC7A2, SLCO5A1, SLITRK2, SMIM7,
SNAP23, SNCG, SNX17, SNX29P2, SOX2, SPACA1, SPG11, SPG7, SPIDR, SREBF2, STK4, STX16, SYNJ2BP, TAAR2, TAF13, TAX1BP3, TBC1D22B, TEP1, THADA, THAP9, THUMPD1, TMEM156, TMEM9B, TMOD2, TOP6BL,
TPM2, TRGV5, TRIM27, TSC2, TSHZ2, TTC33, TTLL5, TWF1, TYW1, UFSP2, ULBP2, UTP6, VCPIP1, VWA5A, WARS2, WDTC1, ZBTB14, ZFYVE16, ZNF165, ZNF197, ZNF205, ZNF280D, ZNF302, ZNF580, ZNF668

Down-regulated or lower (300):
GRIP1 STX6 KRT38 NUP160 NT5M FPR2 F2R DCAF10 SFT2D2 CRYGA HUS1 HAUS6 TIMELESS CLDN17 NCS1 IRS4 ILRUN ZNF273 APOL6 CTPS2 FTCD RAD54L2 FOXA2 PDCL RRP1
C14ORF56 PHF2 GAPDH AGO1 PCBD1 PRR5 RPL36A INPP4B CD247 OGFOD3 MELTF WNT3 ATP6V0A2 AQP2 ADRB1 ALLC HS3ST3B1 ERI2 RPL32 TSPY1 ACBD3 NCAPG TRD CALCR DUSP4
MBL1P AIRIM RPL18 EMX1 MCUB LAG3 SLC22A8 SLC25A44 AMELY PTPN9 GPR25 BICRAL HTR3A MCPH1 RPS10 ST8SIA3 HAGH PSG2 ZNF532 EPB41L4A WDR55 KDM4A ZFX ST3GAL2 FEV
RPL23A CENPO DNAJC8 GLP1R IKZF4 DMTN CHRNE ADAMTSL4 LOC440792 FOXE1 PPM1F TP53AIP1 RPS18 OR12D2 ADAMTS7 POLR2C LMAN1 EPHA1 ERCC3 PPP3CB GTSE1 HTR1D NPTX2 CIAPIN1 BTN3A1
SSNA1 SEMA4C TOR1A AKAP5 KIR3DL3 PPARD LMAN2L HTR7P1 ZNHIT6 WNT8B DRC4 PSG7 OR5I1 AQP6 TLX2 TEX28 PPM1A KCNH1 RS1 KRT76 CTNNA3 ST8SIA4 CHIA CLDN16 SRSF9
NEUROG2 NECTIN1 TBXAS1 ARL5A EFCAB6 MED22 CNGB1 MFHAS1 MAD2L1 CCAR2 PPM1B CNGA3 TRMT1L HCN4 GSK3A SLC14A2 TRPV1 SNTB1 TRBV10-2 FARS2 NFIC DDX47 EIF2D IDS MYH13
SF3B5 RPS3 DNA2 IRF4 GSN-AS1 PRR16 ZBTB39 NSUN3 KIF2A TEX261 PLA2G3 KIR2DS5 LHX1 SMAD9 TFEB LINC00474 CCDC82 BCL9 ZNF253 SLC22A6 BOLA1 ZNF446 KRTAP5-9 TRPV5 FGF3
SAG FBXL18 OXSM MPIG6B FKBP15 LFNG MTF2 GRM1 ARAP2 NEIL3 SIRPB1 CREBBP ARID3B ZIC4 RIF1 GPATCH4 RGS11 ELOVL1 MYL10 STYXL1 MYH15 SIM1 GJD2 CYP2A7P1 SGK2
SMO RGS6 GJA9 TNR NUP153 SAP130 GLRA2 PPP4R4 C12orf43 LIMK1 MIP BPY2 PDK2 FBXO22 GINS3 KRT35 EIF2B3 UMPS PER2 TFDP3 RXFP3 PRKACG LILRP2 RGR CACNG1
KHK RAB36 ANTXR1 HRH1 ARHGEF38 MED14 LAP3 RCVRN HLA-DQB2 KLK14 KLK15 HTR3B PVT1 RPN1 SLC6A13 SSX7 LOC730227 GOLGA1 LOC100507424 RGSL1 KRT37 ESRRB CLBA1 MNX1 RINT1
ACKR2 ZP2 EXTL3 EFCC1 DBF4B IVNS1ABP OXT IRF1 ABCD1 GPR31 YBX2 NUP88 SLC7A4 GPR50 PITPNB POLR3F SPAG6 STK16 KLHL29 KCNJ14 PLK4 BEST1 NSFL1C UBC RHBDD3
SLC66A1 PLEKHA6 ABCB4 PANK4 HOXB8 LRP10 LOC441601 PRMT2IP ZBTB7B AMBN PIWIL1 CLEC4E KRT32 TMC7 TGM1 GABRR1 NPHS2 HRH3 RPS3A PGRMC1 ALG12 ACBD4 NKRF MAZ SEMA7A

Gene list: CIT knockdown 96h HCC515
